Compound: fluspirilene
Species: Homo sapiens
Database: DSigDB
Evidence: expression signature from Connectivity Map microarrays

Up in HL60 cells (5):
MT1E MT1F MT1G MT1X NR4A3

Up in MCF7 cells (70):
AKIP1, ATF3, BHLHE40, CCNG2, DDIT3, DDIT4, DDX60, DLX2, DNAJB9, DUSP1, DUSP4, EGR1, EGR2, EGR3, EGR4, FOS, GABARAPL1, GABARAPL3, GADD45A, GDF15, H2AC7, H3C1, H3C10, H3C11, H3C12,
H3C2, H3C3, H3C4, H3C6, H3C7, H3C8, HERPUD1, HMGCR, HMGCS1, HMOX1, IER2, IFIT1, INSIG1, IRF1, ISG20, JUN, KLF2, KLF6, KLHL24, LDLR, LPIN1, MAFF, MT1F, MT1X, NFIL3,
NR4A1, NR4A2, NR4A3, NUAK2, OASL, PHLDA1, PMAIP1, PPP1R15A, RCAN1, RIGI, SEC24D, SLC2A6, SLC7A11, TNFAIP3, TRIB1, TRIB3, TRIM2, VEGFA, WIPI1, ZNF165

Down in PC3 cells (2):
LMNB1, RCC1

Up in PC3 cells (7):
- GINS4 (GINS complex subunit 4)
- GNL3L (G protein nucleolar 3 like)
- TRMT2B (tRNA methyltransferase 2B)
- ZNF652 (zinc finger protein 652)
- CASP2 (caspase 2)
- ATM (ATM serine/threonine kinase)
- INSIG1 (insulin induced gene 1)
